RAB3GAP2
Homo sapiens, CM4AI KOLF21J CRISPRi Gene Perturbation Atlas, Harmonizome

Up-regulated genes (202):
ACER1, ADRB1, AGAP2, AQP3, ARMS2, ATP5MC3, AUTS2, AVPR2, BACC1, BNIP5, C15orf62, C1QTNF9, C2CD4A, CARHSP1, CATSPERZ, CBY2, CCDC172, CCL5, CDC50B, CDRT15L2, CEACAM16, CKMT1A, CLDN9, CLEC20A, CLEC4M,
CLEC9A, CMPK2, CNGB1, CNIH1, COXFA4L3, CRBN, CT55, CTXN3, DACT1, DEFB107B, DEFB109B, DEPP1, DIO3, DOCK2, DUOX2, DUSP15, ECE2, EDN2, EN2, EZHIP, F2RL2, FAM204A, FAM241B, FASTKD2, FBXO47,
FGF21, FGL2, FOLR2, FZD1, GAP43, GBF1, GH1, GPD1, GPR37L1, GPR52, GPR55, GPR6, H2AC19, H2BC12L, HCRTR2, HTR4, IGFL4, IGHMBP2, INHBB, ITIH2, KCNK18, KLF13, KNG1, KRT15, KRT7,
LIPA, LMCD1, LRRC28, MAGEA2, MAGED4, MAJIN, MARCHF5, MCCD1, MDH2, MEN1, MGA, MMP20, MPST, MRNIP, MSMO1, MT1B, MYH6, MYOT, NDST1, NEUROD2, NHERF4, NIPAL4, NOP56, NOX1, NPBWR1,
NPFFR1, NPR3, NR1H4, NR2F2, NSMF, OLIG3, OR1L8, OR2A14, OR2AJ1, OR2J1, OR56B1, OR6N1, OXGR1, P2RX2, P4HTM, PCDHB8, PCDHGA12, PCDHGA4, PCDHGA7, PCDHGC4, PGA5, PGM5, PLEKHS1, PODN, PPP1R15A,
PRDX1, PROX2, PRPH, PRSS16, PRSS57, PSMA1, PSMA8, PSORS1C1, PTPN7, QRFP, RAB33A, RAB5C, RADX, RASA4, RGS13, RGS22, RHOXF2B, RIIAD1, RMI2, RNF135, RNF5, RPEL1, RPL21, RPLP1, RPS18,
RPS23, RRAD, RXFP2, RYR3, SAMD11, SAMD7, SERINC4, SERPINB4, SERPINB5, SIGLEC16, SLC12A3, SLC30A2, SLC4A1, SLC6A11, SMC3, SNRNP27, SPDYC, ST6GALNAC2, SULT1A4, SYCP1, TACR2, TAF7L, TAS2R42, TBC1D3I, TBX1,
TBX10, TCF21, TDRP, TGM3, THBD, TLE6, TMEM229B, TMEM268, TMPRSS15, TOMT, TRHR, TRIM63, TRIM74, TTC22, TUBB6, TWIST1, UCN, UGT1A7, VCAM1, VCX2, VWA7, WDR45, WNT3, WNT8B, ZFP36,
ZNF714, ZSCAN4
